Gene list: CPC006 SW948 6H-manumycin a-9.08
Species: Homo sapiens
Database: Enrichr library LINCS L1000 Chem Pert
Set type: genes differentially expressed after treatment with a drug or compound
Resource: https://clue.io/

Up-regulated or higher (98):
ALOX5AP, CCND2, APEH, POLG2, OSGIN1, ZNF93, RFC5, C5, HUS1, ZNF84, TRIB3, HSP90B1, GRM4, SASH3, RFPL2, NCK1, CCND1, STX1A, CFH, RITA1, APOE, TANC2, ADD3, WFDC8, P2RY2,
NPRL3, SLC29A1, NOTCH1, TALDO1, COCH, IER3IP1, PTPRJ, UTP14A, NUFIP1, FOXJ3, DDX28, HTR5A, CDHR1, NR0B2, TADA3, ANKRD12, ARHGEF3, KNL1, CALM3, CD44, P2RY14, CEP72, ALDH1A3, MELK, ZRSR2,
NPAS1, CAPN11, IL17RC, RBCK1, CETN1, FOXC2, PPFIBP2, HLTF, ADCYAP1, CCL25, ERG, ZNRF4, POLR1HASP, ITCH, ARID1A, GFI1, ADH5, HEBP1, AP1M2, SOS2, LAMP2, P4HA2, HSPG2, ZP2, PLCE1,
PDE4DIP, AKAP8L, ZNF839, CNOT8, UBQLN2, DICER1, CEP104, ERLIN1, NR0B1, MVB12B, PHGDH, COL4A3, PATJ, IDH3A, PPIA, ZNF407, KIF15, ADCY2, KATNA1, ASCC1, IFI44L, ATG12, PTK2B

Down-regulated or lower (61):
ABCF3 ABHD2 ABHD3 ADAM3A ADM ADO AKT1 AP3S2 ATP6V0A2 ATXN7L1 BRF2 BTBD3 CACNB1 CCDC81 CCL22 CCL5 CDKN2D CHEK2 CHIC2 CHKA CHL1 CHRNG CNTLN CNTNAP1 CTSD
CYB561D2 DLGAP1 DOK4 DPYSL4 EHMT1 ERBB3 ESRRA EXOC6B FBN1 FEZ2 GATA2 GOLPH3L HGF HLA-DRA HOOK1 IARS2 IGF2R IQGAP1 LINC01565 MAPKAPK5 NALF2 OXA1L PAK6 PALLD PIK3R3
POP4 RUVBL1 SBSPON SMNDC1 SOX11 TMEM230 XBP1 ZMYM2 ZNF821 ZSCAN5A ZSWIM1
